Organism: Homo sapiens
Source: Enrichr library LINCS L1000 Chem Pert
Set type: genes differentially expressed after treatment with a drug or compound
Resource: https://clue.io/

Up-regulated or higher (56):
AP3D1, HSPG2, CACNB1, ISL1, GTF2IRD1, FAM234B, EDRF1, JPT2, CHMP3, ERLIN1, HHLA1, ASMTL, IKBKE, PTK2B, SMC1A, BBX, SLC25A46, LPGAT1, IFNA2, ADCY2, CHRNA4, RBM15B, GLI2, ITPR1, SNCA,
RAB11B, ZNF586, CLDN7, EIF3M, P4HTM, COL11A2, CDHR1, CRLF2, BCLAF1, WDR26, EFCAB14, KLHL35, BAD, DKK3, PTPN1, VPS26C, FPGS, CORO1A, TSC22D3, NREP, ZNHIT2, ANXA11, ATG3, BSPRY, PLCE1,
ZNF79, DRAM1, CIB2, ZNHIT6, FAM53B, FTH1P5

Down-regulated or lower (91):
- CLEC1B (C-type lectin domain family 1 member B)
- IGFALS (insulin like growth factor binding protein acid labile subunit)
- S100G (S100 calcium binding protein G)
- ARHGAP35 (Rho GTPase activating protein 35)
- KYAT3 (kynurenine aminotransferase 3)
- NOX4 (NADPH oxidase 4)
- APOF (apolipoprotein F)
- APOOL (apolipoprotein O like)
- BABAM2 (BRISC and BRCA1 A complex member 2)
- PPIA (peptidylprolyl isomerase A)
- MTMR8 (myotubularin related protein 8)
- OPRM1 (opioid receptor mu 1)
- KLF9 (KLF transcription factor 9)
- GTF2E2 (general transcription factor IIE subunit 2)
- CNOT8 (CCR4-NOT transcription complex subunit 8)
- FBXO11 (F-box protein 11)
- IFI44L (interferon induced protein 44 like)
- GABPB1 (GA binding protein transcription factor subunit beta 1)
- ALDH9A1 (aldehyde dehydrogenase 9 family member A1)
- SCCPDH (saccharopine dehydrogenase (putative))
- ASB8 (ankyrin repeat and SOCS box containing 8)
- HOXB8 (homeobox B8)
- TWF2 (twinfilin actin binding protein 2)
- TMT1A (thiol methyltransferase 1A)
- ATF7IP (activating transcription factor 7 interacting protein)
- EN1 (engrailed homeobox 1)
- BBS4 (Bardet-Biedl syndrome 4)
- CALU (calumenin)
- ARHGDIA (Rho GDP dissociation inhibitor alpha)
- B9D2 (B9 domain containing 2)
- JUN (Jun proto-oncogene, AP-1 transcription factor subunit)
- EID1 (EP300 interacting inhibitor of differentiation 1)
- EIF1AX (eukaryotic translation initiation factor 1A X-linked)
- CNOT3 (CCR4-NOT transcription complex subunit 3)
- CCDC91 (coiled-coil domain containing 91)
- ULK2 (unc-51 like autophagy activating kinase 2)
- ATP6V0E1 (ATPase H+ transporting V0 subunit e1)
- TGM2 (transglutaminase 2)
- ASGR2 (asialoglycoprotein receptor 2)
- HNRNPA3 (heterogeneous nuclear ribonucleoprotein A3)
- DICER1 (dicer 1, ribonuclease III)
- ALDOA (aldolase, fructose-bisphosphate A)
- WNT7A (Wnt family member 7A)
- AFP (alpha fetoprotein)
- LILRB3 (leukocyte immunoglobulin like receptor B3)
- ABCD3 (ATP binding cassette subfamily D member 3)
- ZNF821 (zinc finger protein 821)
- L1CAM (L1 cell adhesion molecule)
- RETREG2 (reticulophagy regulator family member 2)
- S100A13 (S100 calcium binding protein A13)
- ABR (ABR activator of RhoGEF and GTPase)
- IL27RA (interleukin 27 receptor subunit alpha)
- IGFLR1 (IGF like family receptor 1)
- PSD4 (pleckstrin and Sec7 domain containing 4)
- BRCA2 (BRCA2 DNA repair associated)
- RREB1 (ras responsive element binding protein 1)
- PRMT8 (protein arginine methyltransferase 8)
- PHC1 (polyhomeotic homolog 1)
- SMYD3 (SET and MYND domain containing 3)
- ACOX1 (acyl-CoA oxidase 1)
- ZNF862 (zinc finger protein 862)
- STAMBP (STAM binding protein)
- WSB2 (WD repeat and SOCS box containing 2)
- APOE (apolipoprotein E)
- SLC26A1 (solute carrier family 26 member 1)
- KDM4C (lysine demethylase 4C)
- PYY (peptide YY)
- CBLB (Cbl proto-oncogene B)
- DHX38 (DEAH-box helicase 38)
- ATG12 (autophagy related 12)
- NRG1 (neuregulin 1)
- IKBKB (inhibitor of nuclear factor kappa B kinase subunit beta)
- ARHGAP12 (Rho GTPase activating protein 12)
- LAMB4 (laminin subunit beta 4)
- ZNF83 (zinc finger protein 83)
- CD80 (CD80 molecule)
- DHRS12 (dehydrogenase/reductase 12)
- PPFIBP2 (PPFIB scaffold protein 2)
- PSMB5 (proteasome 20S subunit beta 5)
- IER3IP1 (immediate early response 3 interacting protein 1)
- KCND2 (potassium voltage-gated channel subfamily D member 2)
- GFPT1 (glutamine--fructose-6-phosphate transaminase 1)
- KAZN (kazrin, periplakin interacting protein)
- BAG3 (BAG cochaperone 3)
- AZU1 (azurocidin 1)
- KCNQ1 (potassium voltage-gated channel subfamily Q member 1)
- PIK3R4 (phosphoinositide-3-kinase regulatory subunit 4)
- IGF2R (insulin like growth factor 2 receptor)
- NRP1 (neuropilin 1)
- ASAP2 (ArfGAP with SH3 domain, ankyrin repeat and PH domain 2)
- AICDA (activation induced cytidine deaminase)

Gene set: CPC016 NEU 24H-BRD-K37865504-10.0
